Gene list: CRCGN016_MCF10A.TP53.M_24H:O23
Species: Homo sapiens
Database: Harmonizome dataset Carcinogenome Chemical Perturbation Carcinogenicity Signatures
Description: tolazamide 33.66 um perturbation at 24 h in MCF10A.TP53.M (Carcinogenome)
Set type: small molecule perturbation
Association: gene-small molecule perturbation associations by differential expression of gene following small molecule perturbation
Measurement: gene expression by L1000 assay

Increased expression (54):
- ANO10 (anoctamin 10)
- ADO (2-aminoethanethiol dioxygenase)
- CCNA1 (cyclin A1)
- GADD45A (growth arrest and DNA damage inducible alpha)
- COMP (cartilage oligomeric matrix protein)
- CNRIP1 (cannabinoid receptor interacting protein 1)
- APOE (apolipoprotein E)
- KLHL21 (kelch like family member 21)
- NRBF2 (nuclear receptor binding factor 2)
- ACAA1 (acetyl-CoA acyltransferase 1)
- RRS1 (regulator of ribosome synthesis 1)
- CCDC85B (coiled-coil domain containing 85B)
- RELB (RELB proto-oncogene, NF-kB subunit)
- DBF4 (DBF4-CDC7 kinase regulatory subunit)
- ARHGAP22 (Rho GTPase activating protein 22)
- SLC25A13 (solute carrier family 25 member 13)
- PIK3CA (phosphatidylinositol-4,5-bisphosphate 3-kinase catalytic subunit alpha)
- LY75-CD302 (LY75-CD302 readthrough)
- TGFB3 (transforming growth factor beta 3)
- PNMA8A (PNMA family member 8A)
- SLC9A8 (solute carrier family 9 member A8)
- IGFBP3 (insulin like growth factor binding protein 3)
- ZNF518A (zinc finger protein 518A)
- SLC38A6 (solute carrier family 38 member 6)
- RIDA (reactive intermediate imine deaminase A)
- KCTD11 (potassium channel tetramerization domain containing 11)
- FLCN (folliculin)
- RINT1 (RAD50 interactor 1)
- ARHGAP8 (Rho GTPase activating protein 8)
- ELMO1 (engulfment and cell motility 1)
- FUBP3 (far upstream element binding protein 3)
- APPL1 (adaptor protein, phosphotyrosine interacting with PH domain and leucine zipper 1)
- CGRRF1 (cell growth regulator with ring finger domain 1)
- GHR (growth hormone receptor)
- SLC25A16 (solute carrier family 25 member 16)
- AK5 (adenylate kinase 5)
- FCHO1 (FCH and mu domain containing endocytic adaptor 1)
- PDLIM1 (PDZ and LIM domain 1)
- CTSW (cathepsin W)
- AP3M2 (adaptor related protein complex 3 subunit mu 2)
- CSGALNACT2 (chondroitin sulfate N-acetylgalactosaminyltransferase 2)
- WIF1 (Wnt inhibitory factor 1)
- GALNT11 (polypeptide N-acetylgalactosaminyltransferase 11)
- GOLGA7 (golgin A7)
- THAP1 (THAP domain containing 1)
- ZNF267 (zinc finger protein 267)
- MLC1 (modulator of VRAC current 1)
- BACE1 (beta-secretase 1)
- CHUK (component of inhibitor of nuclear factor kappa B kinase complex)
- JADE3 (jade family PHD finger 3)
- SPAG4 (sperm associated antigen 4)
- LGSN (lengsin, lens protein with glutamine synthetase domain)
- EFHD2 (EF-hand domain family member D2)
- DNMT3B (DNA methyltransferase 3 beta)

Decreased expression (41):
- CD320 (CD320 molecule)
- KRT14 (keratin 14)
- NR2F6 (nuclear receptor subfamily 2 group F member 6)
- IFRD2 (interferon related developmental regulator 2)
- ANKRD10 (ankyrin repeat domain 10)
- NGRN (neugrin, neurite outgrowth associated)
- PARP3 (poly(ADP-ribose) polymerase family member 3)
- TMED1 (transmembrane p24 trafficking protein 1)
- ERC2 (ELKS/RAB6-interacting/CAST family member 2)
- DRG2 (developmentally regulated GTP binding protein 2)
- PSMC3 (proteasome 26S subunit, ATPase 3)
- TRIB3 (tribbles pseudokinase 3)
- AUP1 (AUP1 lipid droplet regulating VLDL assembly factor)
- TRPC4AP (transient receptor potential cation channel subfamily C member 4 associated protein)
- RNF123 (ring finger protein 123)
- RPL29 (ribosomal protein L29)
- TKT (transketolase)
- MLST8 (MTOR associated protein MLST8)
- PIH1D1 (PIH1 domain containing 1)
- TMEM115 (transmembrane protein 115)
- OCEL1 (occludin/ELL domain containing 1)
- SERPINB4 (serpin family B member 4)
- LOX (lysyl oxidase)
- PSMB1 (proteasome 20S subunit beta 1)
- ETFB (electron transfer flavoprotein subunit beta)
- SLC25A10 (solute carrier family 25 member 10)
- MAGI1 (membrane associated guanylate kinase, WW and PDZ domain containing 1)
- TMEM214 (transmembrane protein 214)
- CUL4A (cullin 4A)
- RPS6KA4 (ribosomal protein S6 kinase A4)
- ARFIP2 (ARF interacting protein 2)
- GBP2 (guanylate binding protein 2)
- GFUS (GDP-L-fucose synthase)
- TXNDC9 (thioredoxin domain containing 9)
- PSMD2 (proteasome 26S subunit ubiquitin receptor, non-ATPase 2)
- OXA1L (OXA1L mitochondrial inner membrane insertase)
- DNAJC1 (DnaJ heat shock protein family (Hsp40) member C1)
- TCTN2 (tectonic family member 2)
- SEC61A1 (SEC61 translocon subunit alpha 1)
- MST1R (macrophage stimulating 1 receptor)
- ACOX2 (acyl-CoA oxidase 2)
